Selinexor _SHP-77
Homo sapiens, Harmonizome dataset Tahoe Therapeutics Tahoe 100M Perturbation Atlas

Selinexor perturbation in SHP-77 cell line (Tahoe Therapeutics)

Set type: drug perturbation
Association: gene-drug perturbation associations by differential expression of gene following drug perturbation
Measurement: gene expression by RNA-seq

Increased expression (100):
ST18, PCLO, COL22A1, PDZRN3, ARRDC3, TUFT1, KCNJ6, XPO1, TMEM255B, NDST4, RIMBP2, EPHA4, FMN1, RNF150, MSN, WNK3, LRRC8D, STK32A, VEGFA, IVNS1ABP, PTPN3, BPNT2, CDK13, CACNB2, CNTNAP5,
CCNH, TSPYL2, SLC43A2, GPCPD1, MACROD2, INTS6, ABTB2, ITPRID2, CAMK1D, CHGB, ACVR1, ANKUB1, PRPF40B, MAGED2, ATP6V1H, CD24, FLNA, IGFBP5, MAD1L1, ZBTB1, ZNF532, ABL1, CHIC2, GALNT18, AP1G2,
PRKAR1B, MBTD1, MYT1L, SLC5A3, LRATD1, SNTG1, SLIT2, KCNMB3, ZNF337, SZT2, CREB1, TOX3, INPP4B, SRRM4, SPIN3, PTGS1, CDK14, SLC25A21, LRRTM4, CCNG2, SLC44A2, IPCEF1, GALK2, FNDC3B, EPC2,
TTC27, WDR1, MAP3K7, TNS1, AEBP2, FOSL2, GOLGA3, HERC4, KHDRBS3, ANO6, FAM120B, SIPA1L2, PLXNA2, EFL1, ZFYVE16, SLC9A1, TMEM165, EEFSEC, RBM12B, SLC45A4, BCR, SHB, SLC38A6, SLC8A3, CAPRIN2

Decreased expression (100):
- PTMA (prothymosin alpha)
- HSP90AA1 (heat shock protein 90 alpha family class A member 1)
- TENM1 (teneurin transmembrane protein 1)
- CALCA (calcitonin related polypeptide alpha)
- GAPDH (glyceraldehyde-3-phosphate dehydrogenase)
- ENO1 (enolase 1)
- TOP2A (DNA topoisomerase II alpha)
- NALF1 (NALCN channel auxiliary factor 1)
- HSP90AB1 (heat shock protein 90 alpha family class B member 1)
- FTL (ferritin light chain)
- PEG10 (paternally expressed 10)
- HSPA5 (heat shock protein family A (Hsp70) member 5)
- CENPF (centromere protein F)
- HNRNPA2B1 (heterogeneous nuclear ribonucleoprotein A2/B1)
- NRG1 (neuregulin 1)
- GPC6 (glypican 6)
- PRKDC (protein kinase, DNA-activated, catalytic subunit)
- RPS21 (ribosomal protein S21)
- RPS3 (ribosomal protein S3)
- PABPC1 (poly(A) binding protein cytoplasmic 1)
- MT2A (metallothionein 2A)
- STC1 (stanniocalcin 1)
- RPL26 (ribosomal protein L26)
- RPS6 (ribosomal protein S6)
- HSPD1 (heat shock protein family D (Hsp60) member 1)
- PDE10A (phosphodiesterase 10A)
- RPS8 (ribosomal protein S8)
- RPS27A (ribosomal protein S27a)
- HSP90B1 (heat shock protein 90 beta family member 1)
- LOC112694756 (uncharaterized LOC112694756)
- EIF4A1 (eukaryotic translation initiation factor 4A1)
- INHBA (inhibin subunit beta A)
- HNRNPU (heterogeneous nuclear ribonucleoprotein U)
- VGF (VGF nerve growth factor inducible)
- PGK1 (phosphoglycerate kinase 1)
- MATR3 (matrin 3)
- RAD21 (RAD21 cohesin complex component)
- MAP1B (microtubule associated protein 1B)
- RPL8 (ribosomal protein L8)
- RPL11 (ribosomal protein L11)
- RPL37A (ribosomal protein L37a)
- RPLP1 (ribosomal protein lateral stalk subunit P1)
- NUCKS1 (nuclear casein kinase and cyclin dependent kinase substrate 1)
- NIPBL (NIPBL cohesin loading factor)
- NCOR1 (nuclear receptor corepressor 1)
- RTN4 (reticulon 4)
- ROBO1 (roundabout guidance receptor 1)
- ZNF292 (zinc finger protein 292)
- ARB2A (ARB2 cotranscriptional regulator A)
- CTNNA1 (catenin alpha 1)
- ARL6IP1 (ARL6 interacting reticulophagy regulator 1)
- SF3B2 (splicing factor 3b subunit 2)
- RPL23 (ribosomal protein L23)
- YWHAE (tyrosine 3-monooxygenase/tryptophan 5-monooxygenase activation protein epsilon)
- KTN1 (kinectin 1)
- SYT1 (synaptotagmin 1)
- SINHCAF (SIN3-HDAC complex associated factor)
- ACTG1 (actin gamma 1)
- NAP1L1 (nucleosome assembly protein 1 like 1)
- MKI67 (marker of proliferation Ki-67)
- SLC7A2 (solute carrier family 7 member 2)
- DTNA (dystrobrevin alpha)
- NCKAP5 (NCK associated protein 5)
- KPNB1 (karyopherin subunit beta 1)
- RIMS2 (regulating synaptic membrane exocytosis 2)
- IFI6 (interferon alpha inducible protein 6)
- TMSB4X (thymosin beta 4 X-linked)
- CCDC88A (coiled-coil and HOOK domain protein 88A)
- TMSB10 (thymosin beta 10)
- S100A9 (S100 calcium binding protein A9)
- RPL37 (ribosomal protein L37)
- NFIA (nuclear factor I A)
- TAX1BP1 (Tax1 binding protein 1)
- EIF5B (eukaryotic translation initiation factor 5B)
- RPL5 (ribosomal protein L5)
- RPL7 (ribosomal protein L7)
- RPS12 (ribosomal protein S12)
- TXNRD1 (thioredoxin reductase 1)
- ASH1L (ASH1 like histone lysine methyltransferase)
- SET (SET nuclear proto-oncogene)
- PDE4B (phosphodiesterase 4B)
- PCM1 (pericentriolar material 1)
- ATP5F1E (ATP synthase F1 subunit epsilon)
- PRRC2C (proline rich coiled-coil 2C)
- YWHAZ (tyrosine 3-monooxygenase/tryptophan 5-monooxygenase activation protein zeta)
- PKM (pyruvate kinase M1/2)
- SMC1A (structural maintenance of chromosomes 1A)
- EEF2 (eukaryotic translation elongation factor 2)
- PDIA6 (protein disulfide isomerase family A member 6)
- RPL32 (ribosomal protein L32)
- PITPNC1 (phosphatidylinositol transfer protein cytoplasmic 1)
- G2E3 (G2/M-phase specific E3 ubiquitin protein ligase)
- RBM25 (RNA binding motif protein 25)
- RPS16 (ribosomal protein S16)
- RPS19 (ribosomal protein S19)
- SERBP1 (SERPINE1 mRNA binding protein 1)
- REV3L (REV3 like, DNA directed polymerase zeta catalytic subunit)
- RPS25 (ribosomal protein S25)
- SEPTIN7 (septin 7)
- CADM1 (cell adhesion molecule 1)
